Gene list: Hesperidin
Species: Homo sapiens
Database: Enrichr library LINCS L1000 Chem Pert Consensus Sigs
Set type: genes differentially expressed after treatment with a drug or compound
Resource: https://maayanlab.cloud/sigcom-lincs/#/Download

Up-regulated or higher (242):
TNS3, BTG3, TKTL1, HSD11B1, HERPUD1, COQ2, ID3, YWHAE, LTBP1, COL5A1, NREP, PGAM1, NKX3-1, KRT13, EIF1AY, PHLDA1, SEPHS1, CETN2, ZFP36L1, TCIM, BANF1, PLTP, HILPDA, GPRC5A, CNBP,
NUSAP1, DEFA5, ALDH1A3, TM4SF1, ACOT9, FERMT1, ADK, ATF3, ADPRM, CSGALNACT1, SSBP2, RHCG, CPS1, TAF9B, KIF1B, MMP9, NDUFV2, SLC35F2, RBBP4, HHEX, GALNT1, NDFIP1, KIF18A, TBX3, HERC5,
MYLK, TCTN2, BMP6, DHRS3, FSD1, TIMM8A, PRR3, MEIS1, ADM, GRK2, RPL14, SNCAIP, MAPKAPK3, PERP, RRS1, MSMO1, PKIG, FLNA, VAMP5, KRT6A, KDM5D, BCAT1, REG3A, RPS5, ZNF24,
GALNT7, COL18A1, CEACAM6, SOX15, CNOT4, SPP1, PFKFB3, RBP1, PKM, SPRR2B, SKA1, COPS7A, SAT1, SIK1, RFC2, NEBL, MED28, CADM1, EAPP, RPL26L1, ZNF586, S100A2, CYP1A1, CDKN2A, SMAD4,
TPI1, SPTSSA, IER3IP1, TMPRSS11E, TIAM1, CYP1B1, CASP7, RPL36, SPRR3, RNF5, PSMD10, SMAD1, ETS2, COMMD10, TNFAIP2, CD59, GLO1, PMP2, FOXF1, AQP3, SLC2A3, ANXA6, SLC25A14, NDP, GGH,
EIF5A, RHOB, PCYOX1L, BATF3, S100P, GDI2, HEBP2, CD9, NOP16, IGFBP2, CAAP1, FGGY, CBFB, IARS2, SORD, LRP4, KRT5, KLHL7, FGFR3, HNRNPH3, HMGCS2, TMEM14A, DRC9, CCNF, TUBB,
SIRT3, GPN3, BAG1, QDPR, NETO2, CHMP2A, CHMP5, GPX1, IGF2BP3, RGCC, SERP1, PNO1, SERPINB3, TMEM45A, RPS4Y1, CRNN, DEFA6, HOPX, MMP12, AQP4, CD74, EZR, GINS3, CYFIP1, NXT2,
LEF1, TGM2, C1R, ETNPPL, SCD, LAPTM5, ME2, DKK3, CHEK1, APOO, CA9, NUDT2, NOC3L, GATM, SLC27A5, S100A7, PGD, PBX3, IGFBP5, CD3E, TFF3, COG2, DACH1, YME1L1, MMP10,
SOX9, PPAT, UST, MAT2B, KIF5C, AK4, LMO4, MTERF3, MRPS18B, FABP5, AUTS2, ADI1, EFEMP1, CRIPT, EPHB2, NR2F1, LRIF1, ENOPH1, ALKBH1, LRBA, GSTZ1, TNC, IVL, CHRNA9, ST3GAL5,
P4HA1, RRP8, CLU, COX16, GLUL, IL1RN, STK10, SATB1, CXADR, GRWD1, C1S, MNAT1, YEATS4, PKIA, TCTN3, SEC14L2, CAST

Down-regulated or lower (247):
SMC1A, ST6GALNAC5, CES1, VASP, STX3, DEGS1, HSPA8, GSE1, FASTKD5, RUFY3, PLIN2, ABCA8, GPA33, LGALS3BP, TARBP1, EMX2, GPER1, CTSK, TIMP1, POSTN, CLEC3B, P2RY14, DCN, FAXDC2, OSBPL10,
IPO13, IFI27, MBNL2, GLS, GNAS, RUFY2, HIP1R, ANKRD10, PLAGL1, ADAMTS5, PIK3C2B, LGALS2, MAF, XPNPEP1, NPY1R, MFAP5, SLC1A1, EEF1A2, NVL, SPINK1, FBXW12, KPNA2, IRS1, THBS2, FMO1,
KCTD12, SPG7, SEMA5A, PSME4, MLPH, PLEKHA5, ESR1, SULT1C2, CASP10, ARHGEF40, CPM, SELENBP1, PIK3R1, ME3, ADAMTS1, ENPP1, DCLK1, VGLL3, CLDN3, STUB1, DLC1, XYLT1, DENND1B, SEZ6L2, COX7A1,
ACADVL, MMP14, PTX3, RIPOR2, BCL2L2, CHRDL1, MAP2K7, NECTIN3, ANPEP, CRYAB, APOD, TOX3, PLAT, MGLL, ADGRF5, ATP6V0A1, CDC20, IER5, RAP2A, NFATC3, FABP1, CEMIP2, ASS1, COL3A1, CILP,
LY75, SFRP1, ADH1B, RBM26, MAGED1, PROM1, TGFBR3, BEX1, ADGRG2, LDOC1, KYNU, DIPK1A, CTSD, AGAP1, ATXN7, AZGP1, ZBTB20, WIPI1, AKR1C3, OLFML1, VNN1, RAPGEF5, ECM2, PLXNC1, MAN1A1,
SLC46A3, GALC, PEG10, PXDN, CXCL14, GPD1L, NEFM, GOLGA8H, PRUNE2, CLIC5, NRIP1, ATP6V1D, TXNIP, LAMA2, LPAR2, PNMA8A, TCTA, SERPINA5, LGR4, SERPINA1, PLEKHM1, AMIGO2, OLFML2A, SPON2, MAP4K5,
PTN, CIAO3, RECK, CLDN7, KLK5, LRRC19, STAP1, SLC39A8, DPP4, TIMP3, ZNF83, PAPSS2, ACSL1, ASPN, FABP4, RELB, TNFRSF17, CX3CR1, MS4A12, GPX7, TPCN1, AKR1C2, PDZK1, PDLIM5, EPN2,
ECI1, ARHGAP29, PTGIS, COL16A1, SIDT2, RAB11FIP2, RCAN2, NOTCH1, PLK2, ISLR, NMU, CCNB1, RTN1, GULP1, EXT1, PUF60, PDGFRA, EDN3, SLC4A2, GCNT3, GAS6, ZDHHC7, FBP1, GAS1, NMNAT2,
CXCL12, IGF1, SCAF4, CFTR, ASRGL1, FAP, SCGB2A1, NOTCH2NLA, ATP2B1, TMT1A, SGK1, PRSS8, AREG, SEMA3C, C2CD5, ACAT1, AKR1C1, MYRF, CYBB, RTN2, RBP4, ITIH5, STS, PLCE1, ACTN4,
GDF15, EHD3, KRT14, MEST, PTGDR, DDAH1, BHLHE41, UGT2A3, ARMCX1, TTC39A, CCNL1, CTBP2, CUX1, ABAT, ELP1, IL17RB, PCSK1N, MRPS2, CA12, SLC35D1, IGF2R, RGS5
